# S1PR4

Organism: Homo sapiens
Source: Harmonizome dataset LINCS L1000 CMAP CRISPR Knockout Consensus Signatures
Set type: gene perturbation
Association: gene-gene associations by differential expression of gene A following perturbation of gene B
Measurement: gene expression by L1000 assay

sphingosine-1-phosphate receptor 4. This gene is a member of the endothelial differentiation, G-protein-coupled (EDG)) receptor gene family. EDG receptors bind lysophospholipids or lysosphingolipids as ligands, and are involved in cell signalling in many different cell types. This EDG receptor gene is intronless and is specifically expressed in the lymphoid tissue. [provided by RefSeq, Jul 2008] (NCBI Entrez Gene Database, 8698)

Increased expression (250):
RPS4Y1, GNAS, PAK1, PCP4, IGFBP5, SH3YL1, PRR7, CXADR, NEBL, ADI1, EPCAM, CADM1, IVNS1ABP, SELENOP, CLNS1A, GALNT3, GAB2, SCNN1A, HS2ST1, TBX2, CYP1B1, GPM6B, CTSC, XYLT1, FOXG1,
UVRAG, CD200, CCNB1, MAP2K6, MEF2C, NPTX2, SEPTIN9, LGR5, PLEKHB1, ATXN1, PRAME, EIF1AY, GREB1, TYRP1, DDHD2, DST, KCNN2, AUTS2, MAP3K5, TOX3, LEFTY1, TACSTD2, CFAP20, NARS2, RBPJ,
CSRP3, ARPP19, FAM162A, PPP2R5C, KDM5D, ASCL1, ASS1, CCL18, BCL11A, TFRC, ARMCX2, NRGN, DDX3Y, SPON1, PTGER4, MATN2, PPP3CA, OLFM4, PLN, USP9Y, HSPA6, VLDLR, NUDT21, FOXF1, MRPL33,
THAP12, PTPRO, ZNF652, RAB25, PCSK1, TNC, RSF1, MMP12, STK26, SPTSSA, SPARC, SCAMP1, FZD3, SATB2, RPS6KA2, ID4, CCNB1IP1, ESD, CLDN3, KRT6A, GPM6A, GOLGA8A, UQCRC2, SFTPA2, NDNF,
UBE2E1, SFTPB, FAM3C, TOMM20, CX3CL1, AAMDC, EGFL6, CCN3, RAD23B, ALG8, GPR37, B4GALT6, CHST1, FKBP10, THAP9-AS1, SALL1, STK10, NTS, UNC119B, RAB38, CDH1, THY1, MSMO1, DKK3, TKTL1,
DACH1, GDI2, FEZ1, DLST, MYH11, CHEK1, CSPG5, SUN1, TMPRSS4, DCUN1D4, TFF1, ZFHX3, PAAF1, ATAD2, FGR, RAB5C, SERINC5, ABR, EMP2, C14orf132, LMO3, ZFP36L2, SOSTDC1, PLAAT1, ENTPD1,
NCAM1, TRAF4, LRP5, TFF3, SLC12A1, FLNA, R3HDM2, SLC47A1, KCNJ16, TGFBR3, ITPR1, PTPRN2, RNASET2, FOXA1, EGR3, CHD7, NDRG1, OSBPL8, COL4A3, TRAPPC3, NOX1, PLPPR1, MYO5A, DMBT1, TARDBP,
PRP4K, CCND2, RPS5, CXCL14, GNA13, UBR5, FAR2, FCER2, PIR, MSX1, ZBTB10, RAI2, LDB2, VEGFA, DEFA6, SLC35E2B, HGSNAT, TAF9B, SCGB1A1, ATP5F1E, VCPKMT, AQP4, PATZ1, CLASRP, ACKR3,
USP34, ZNF226, PCCA, NMD3, TLCD3A, CHCHD7, FUBP1, DERL1, PAPSS1, PPP2R2B, CCNI, IFT25, GTF2I, NQO1, ATP5F1C, DPYSL4, EPHA4, ALOX5, TTC3, CLDND1, TDG, ECI2, PRKRA, ELP1, CCL14,
HOMER1, CEP68, EML1, TDRD3, FERMT1, DEGS1, SYNE3, SLC30A5, KIF1A, RAB6A, B3GNT2, UCP2, ESRP1, EIF4B, ATP6AP2, HPCAL1, RCAN1, METTL3, FLT3, HSD17B11, ATP5PB, AZIN1, CRABP1, APEX1, DPEP2

Decreased expression (250):
CHP1, EIF5A, ALDH1A1, ISG15, MGLL, DNAJA3, MX1, DUSP5, IFI6, RSAD2, FN1, PXDN, TFPI, IFIT1, LGALS3BP, AKAP12, MFAP2, BST2, HSPA1A, IFI44L, OAS1, IFIT3, HERC6, C1S, NIBAN1,
IL32, PRKAR2B, CFB, NFKBIE, IFI27, CLU, ELK3, C1QA, BIK, NNMT, CILP, PLAAT4, PIM1, IFRD2, RBPMS, CXCL10, ADGRG2, TNFSF10, ZEB1, LGALS13, DYNLL1, CDC34, NLRP2, MALL, FABP4,
IGFBP6, C3, AXL, BIRC3, ABHD6, PARP12, ECM1, MTUS1, MX2, ISG20, TYMP, IKBKE, DAPK1, FADS3, DEPP1, OASL, SFRP1, SLC4A4, IFI35, C1QB, STEAP3, BCL2L1, IFI44, H1-2, TRIM16,
BCL3, PSMB8, CASP10, HERC5, BEX3, ABCA8, TSPO, GDF15, IFITM1, STOM, OAS3, AZGP1, TFPI2, LPIN1, CFH, LAMA2, TMBIM1, AKAP8L, TARP, ETFB, C1R, EZR, H2BC5, PITX3, WDR13,
TRIB3, STXBP2, IFIT5, XIC, CD163, MMP9, CA2, PLK2, TGFB1, SLC29A1, HOXB2, XAF1, IRF7, CCL8, H1-0, ITPR3, NRIP3, TM4SF4, TM4SF1, TSPAN5, NEAT1, RFTN1, SOWAHC, IRS1, STK39,
CDCA4, JMJD6, NDUFS7, IFITM2, ANPEP, EFNA1, GMPR, VNN1, RHOD, RABAC1, SYNE1, CTSL, UBE2L6, IGFBP4, ARHGAP29, NUPR1, CYP2C18, TRANK1, CDA, YTHDF1, HSD17B2, TNFAIP3, RELB, ICAM2, ZNF91,
MMP7, FST, UBA7, RGS1, RHOBTB3, DHDDS, MT2A, OAS2, DDX60, SCAND1, PLEKHA5, BASP1, ZNF185, CCP110, C6, BSG, FSTL1, PXDC1, RRAS, THBS4, IGF2BP3, TFR2, PTGES, ABLIM1, IFIH1,
THBS1, TRIM14, MT1HL1, TBC1D8, MYO1C, GALNT6, CDK17, FILIP1L, GABARAPL1, CSF2RB, TNIP1, IL18, SRGN, NAT1, SULT1C2, HMOX1, PLBD1, LTF, RB1, GPX4, SOD2, KRAS, MT1X, EIF6, P3H2,
H2AC6, ATP5F1D, AKR1B10, DIPK1A, CNN3, RAB8A, MT1E, MBOAT7, TAP1, CTSB, SAMD9, ATG101, TPST2, LOXL2, COL6A3, MAOB, TSPAN14, CD14, KLF2, ERAP1, UPP1, DSE, ADIPOQ, MVP, KDSR,
QSOX1, DCAF10, PLIN3, SLC66A2, CCL5, ITGA5, COPE, PPP1R3C, APOB, IFIT2, CHMP6, TRIM22, DLK1, PLIN1, TUFM, SAA4, PHLDA1, IFITM3, SPR, CYP2B6, BMP2K, MYOF, GUSB, LONP1, S100A12

Link: https://ncbi.nlm.nih.gov/gene/8698
